Organism: Homo sapiens
Source: BioGRID ORCS
Library: Human CRISPR Library v.1.1 (CRISPRn, knockout, Cas9)
Format: Pool, negative selection
Genes scored: 17995
Analysis: BAGEL
Hit criterion: Score.1 (Bayes Factor) > 0.0
Study: Behan FM (2019), PMID 30971826

Hits (1749):
NUP85, USPL1, NOP56, BUD23, ESPL1, PRPF31, TIMM13, EIF3F, TBCD, RBBP4, CENPM, RPL12, RPL11, RPF2, RPA3, RGPD6, RCL1, RCC1, RANGAP1, RAN, RAD51, QARS1, PUF60, PSMD2, PSMD13,
PSMB3, PSMA6, PSMA3, PSMA2, PRPF38A, PRPF19, PRMT1, PPWD1, PPIL2, PPIAL4G, PPIA, PPAN, POLR3B, POLR3A, POLR2K, POLR2G, POLR2D, POLR2B, POLR2A, POLD1, PLK1, PHF5A, PHB2, PHB1, PGGT1B,
PFDN6, PDPK1, PAFAH1B1, OSGEP, LTO1, NUTF2, NUF2, NUBP1, NSA2, NPIPA5, NOP58, NOP16, NIFK, SNU13, NEDD8, NDC1, NARS1, CIAO3, NAA50, NAA38, MED4, MED31, MED22, MED11, MARS1,
MAK16, MAD2L1, LSM3, LSM2, LCE1E, LAS1L, KIF23, KIF18A, KIF11, IMP3, ILF3, ELP1, IARS1, HSPA9, HNRNPL, H2BC7, HEATR1, GUK1, GTF2E2, GSPT1, GPN2, GMPPB, GINS2, GGPS1, GAPDH,
FNTB, FAU, FARSB, FAM86B1, ERH, ERCC3, EIF4E, EIF4A3, EIF4A1, EIF1AX, EFTUD2, EEF2, EEF1A1, DYNLRB1, DTL, DKC1, DHDDS, DBR1, DARS1, CTDP1, CSNK1A1, CSE1L, CPSF3, COPS5, CLP1,
CKAP5, CENPC, CDK1, CDCA5, CDC27, CDC16, CCT8, CCT3, CCNK, SPOUT1, BUB3, BIRC5, BCL2L2-PABPN1, BANF1, AURKB, ATP6V1A, ATP6V0D1, ATP6V0C, ATP2A2, ARL2, ARIH1, ALG1L1P, ALG1, ACTR2, ACTR10,
ACTL6A, ABCE1, ZPR1, TSLIG1, YRDC, YARS1, XAB2, WDR77, WDR75, WDR43, WDR33, WDR1, VCP, VARS1, UBTF, UBL5, UBE2I, UBA52, POLR1F, TUBGCP4, TUBB, TRAPPC1, TOP3A, TOP2A, TCP1,
TBC1D3F, SUMO2, SRSF3, SRSF2, SRSF1, SRP54, SRBD1, SPC25, SPC24, SNRPG, SNRPF, SNRPE, SNRPD3, SNRPD1, SNRPA1, SNRNP25, SMU1, SMC4, SF3B5, SF3B4, SF3B3, SF3B6, SF1, SARS1, RUVBL2,
RSL24D1, RSL1D1, RRM1, RPSA, RPS7, RPS6, RPS3, RPS28, RPS27A, RPS23, RPS20, RPS19, RPS18, RPS16, RPS15, RPS14, RPS12, RPS11, RPLP2, RPL8, RPL7A, RPL7, RPL6, RPL5, RPL38,
RPL37A, RPL34, RPL32, RPL31, RPL30, RPL3, RPL26, RPL23, RPL21, RPL19, RPL18A, RPL18, RPL17, RPL15, RPL13, SART3, RPA1, RPP38, DHX15, PIK3CA, RPS8, SEC13, MFAP1, WEE1, TSR2,
SEH1L, ISCU, CDK9, NCBP2, CHMP6, LYRM4, UBE2M, TRMT112, RHEB, CRNKL1, SS18L2, TUBG1, GTF2B, EIF2S3, NSF, GTF3C5, PSMB2, RACK1, TRMT5, RPL36, RPL27A, RRP7A, LSM5, NCBP1, INTS6,
HAUS6, PKMYT1, MED20, LONP1, FBXO42, ELAC2, TRAPPC8, TBCB, RRS1, MCM6, SGO1, PRPF8, TICRR, CTCF, U2AF1, RFC2, PSMC3, PSMB4, NVL, ORC6, MCM7, CDC7, ARMC7, ANAPC1, TSR1,
PCNA, PAM16, MED6, ANAPC10, EFL1, SNRPD2, BUB1, METTL16, PSMC6, PCYT1A, SRSF7, SBDS, POLR3H, THOC2, CDC42, RPL10A, RINT1, NSL1, LSM7, SRPK1, ATP6V1H, SAE1, KAT8, POLR2F, GABPA,
BRF2, PRMT5, MED18, HNRNPK, HMGCS1, RPS5, ATP6V1B2, CENPA, MOCS3, AQR, ARF4, SEC61A1, DYNC1I2, ABT1, WDHD1, RFC5, RBMX, NRDE2, PPP4C, PSMD11, EPRS1, MYC, PSMA5, INCENP, CPSF2,
COPS6, CHMP2A, SRP19, RRN3, CCT6A, RPL23A, XRCC6, SMC1A, SF3A3, SSU72, RPLP1, ALG2, MDN1, EIF2B2, DDX18, GPN1, UXT, COPB1, CINP, RPS4X, UFD1, MCM5, GINS1, PSMA7, COPS8,
ALDOA, CHMP7, COPS2, SNW1, CDC5L, RBM14, RBX1, DDX49, PSMG4, TBCA, RPL4, DDB1, CNOT3, SF3B2, DDX56, SPRTN, GLMN, DMAP1, PMF1, TTC27, EIF3A, AFG2B, GEMIN6, COPB2, NAT10,
INTS9, DDX54, TAF6, CDT1, PPAN-P2RY11, PDCD11, NCAPD2, RAD51C, SNAPC3, WWTR1, H2AC14, ATXN10, PSMD6, CRKL, H2BC3, CIAO2B, RIOK1, EIF6, WDR18, TIMM9, MED27, NKAP, RTCB, SAMM50, TOE1,
ATP6V1E1, SEM1, PRAMEF6, PAK1IP1, HNRNPU, SPDL1, DDOST, DAD1, GNB1L, SOD2, ACTR1A, PLK4, ELL, HAUS3, LUC7L3, POLR2C, GTF3C1, MRGBP, DNM2, INTS11, MCM2, NUP88, GTPBP4, TRAPPC3, UTP6,
H3C14, PLGLB2, IGBP1, GTF2A2, EXOSC9, EIF3D, RPL36A, PCID2, AIRIM, NUCLEOLIN, ABCB7, DIMT1, TNPO3, CENPE, POLR3K, UTP20, ECD, MCM3AP, NEDD1, PRPF40A, SDAD1, ACTR3, UTP15, PES1, ARFRP1,
DDX47, DDX21, THOC3, NAA15, SKP1, POLA2, RPA2, NCAPG, TIPARP, DTYMK, DCTN3, GINS4, TRNT1, NUP155, NMD3, WDR48, NPAT, EDC4, BCLAF1, USP39, NRF1, CSTF3, CUL3, TARDBP, TELO2,
TOPBP1, PGK1, PRELID1, NPLOC4, ADAR, ARPC4, UBA1, SFPQ, SETD1A, HTATSF1, SCAP, POLR2E, CCNL1, PRIM1, NUP93, ZMAT2, KNL1, HJURP, PRPF4, MTREX, PPP1R8, EIF3B, IMP4, NUP133, GTF2E1,
NDE1, ANKRD49, POP1, USP7, ATP6AP1, SRCAP, TUBGCP3, PSMB7, SPCS3, TAF1C, SEC61G, SKA1, EIF3I, INTS7, FIP1L1, GTF3C4, ZBTB35, SMG6, PSMA1, MIS12, MAD2L1BP, DDX5, MFN2, RHOA, AAMP,
PSMB5, CTU1, LSM4, FERMT2, CENPK, ELP2, CENPW, SRSF11, GPKOW, EXOSC3, COP1, TP53RK, MAT2A, HAUS1, GARS1, EXOSC6, EIF2B3, CARS1, ANAPC4, RHOQ, SLU7, AARS1, PLRG1, ACTR6, BYSL,
FNTA, UROD, IPO11, CAPZB, PRC1, MAD2L2, CTU2, PPIL4, BRF1, C2orf76, MED28, ALYREF, NOL6, CHEK1, EXOSC4, INTS5, RBBP6, TTC1, RPL27, NAPA, KPNB1, EIF2B4, CHCHD4, RFC4, DDX39B,
ATL2, RIC1, GNL3L, EIF5A, SNUPN, NOP2, LARS1, SACM1L, KDSR, DNAAF10, GRWD1, USP5, KCTD10, UTP25, SUPT6H, INTS2, PFN1, ALG11, POLR3E, ELP6, CTR9, EIF1, CHAF1B, MYBBP1A, SSRP1,
THG1L, NOL9, RPL13A, RPAP1, NELFCD, HAUS4, UBE2D3, LTV1, MEPCE, DCP2, HMGCR, EIF3CL, PPA1, PTK2, CHAF1A, EIF2B5, KANSL2, POLR2L, DDX59, DNAJA3, TIMM10, CLSPN, RAC1, PRPF38B, NIP7,
AKIRIN2, ELOB, PCBP1, PKM, AFG3L2, SLC35B1, MTOR, SENP6, RPF1, TARS1, LAMTOR3, SUPT5H, FBXO5, POLR3F, DUT, HAUS7, CDC37, INTS4, COPA, EWSR1, XRN2, ELP5, XRCC5, U2AF2, ADAT3,
TXNL4B, SKIC8, DCTN6, SYMPK, SPCS2, ACSL3, DONSON, GBF1, DHX9, ZNHIT2, TUT1, PSMD12, ACIN1, RBM25, RMP64, SASS6, BRIX1, SUPT16H, FDX2, WTAP, THOC5, UPF1, CDC123, NCAPG2, ALG14,
CMPK1, ORC5, XRCC3, RPN1, LAMTOR4, SNRPB, TFIP11, POLR2M, SNF8, EXOSC2, DNTTIP2, H2BC9, CDC20, PWP2, ATP6V1C1, CDC45, GEMIN8, POLR1B, DPH3, COPZ1, RBBP8, POLD3, HNRNPA2B1, IGF1R, KIF22,
KARS1, DDX20, AK4, FCF1, CCND1, AFG2A, RPL35A, SYS1, GNL3, NCKAP1, TOMM22, HAUS2, ATP6V1F, WNK1, OGT, NOP10, GGTLC2, RPLP0, SMC2, SNAPC1, CLNS1A, COG3, HAUS5, MDM4, NOL8,
EIF4G2, GPI, RPTOR, NHP2, NUS1, KRTAP5-10, WDR25, RRP1, RPS15A, CRCP, TEX10, RPL28, CDK11A, RFC3, TIMM29, SLC7A6OS, RMI1, MBTPS1, PPP1R7, RBBP5, CCNA2, TAF1B, RPS24, SDE2, RRAGA,
ARPC2, UTP4, RBMXL1, LSG1, TPI1, UTP11, NUBP2, CDIPT, EIF1AD, POLR1E, NRBP1, PNO1, VPS25, ELP4, TOP1, EIF5, SNRNP35, CENPN, WARS1, VPS28, TXNL4A, RPS9, RPS21, RPL14, RABGGTB,
PSMD14, PPP2R1A, POP7, POLR2I, NUDT21, FARSA, DDX10, CHERP, WDR3, PNISR, NOL10, ITGAV, DPAGT1, EEF1G, DHRSX, RNF113A, SIN3A, RUVBL1, TRAPPC2, ZCRB1, TRRAP, ERCC2, PWP1, KRAS, YJU2,
ATP6AP2, URI1, NUP205, ELMO2, VMA22, CCNT1, RAE1, MMS19, PCF11, PSMB6, EIF2S2, TIMM23, VDAC1, CFAP20, NOP14, POLR1C, U2SURP, SF3A1, NUP160, CCDC6, SF3A2, THOC1, CNOT1, SRRT, DNAJC8,
SNAPC2, RBM17, ATP6V1G1, NPM1, DSN1, RIOK2, CCT2, WDR12, TINF2, PSMD1, TLK2, EIF2S1, RNMT, NOM1, DNAJC11, ENY2, RPS13, GPS1, GABPB1, EIF3J, UBE2C, PSMA4, DHX37, SAP18, PRELID3B,
PGAM4, PSMD3, ELP3, SON, DYNC1LI1, HUWE1, PCBP2, PDCD7, CEP192, UBE2S, PSMD4, FECH, RPAP2, SMC5, MCPH1, WDR82, URB2, CIAPIN1, MPHOSPH6, UTP18, CFAP298, TPRKB, TRAPPC11, DHX33, RNPS1,
GTF3C3, UBA2, MTBP, ZNF335, TIMELESS, SMARCE1, NUP43, SSB, YY1, NOPCHAP1, FAM32A, SRSF6, DDX51, TUBGCP6, KCMF1, RAB18, TACC3, EXOC3, GOLGA6A, ITGB5, SAP30BP, NR2C2AP, AIFM1, RNGTT, H2BC4,
NOC4L, HUS1, NOC2L, GRPEL1, INTS12, SNRNP27, RAD9A, CDC73, RAD17, POLE2, ATP6V1D, ETF1, COPG1, UPF2, BUB1B, PSMC1, USP37, NAA20, VMP1, RPP30, SMC6, MPHOSPH10, ARGLU1, STIL, MVK,
RPL37, RGP1, NUP35, RPP14, ACTB, BMS1, MIX23, EIF3C, RPL10, MT1E, MSTO1, TIMM17A, UTP14A, ZNF574, TTI2, ICE1, ORC1, BET1, HSP90B1, RRP9, MAX, KRR1, UBE2L3, YAE1, MED26,
ISG20L2, TTI1, OSBP, BCAS2, URM1, SNRNP200, RAD1, MBTPS2, CTNNBL1, RPL7L1, NGDN, PMF1-BGLAP, CDC6, NUDC, DDX23, HNRNPH1, COPS4, RPS2, DHX8, ZNG1A, SUPT4H1, PPP1R2, CEBPZ, MCM4, TAF1A,
TIMM22, VPS16, UBB, UBE2N, PDRG1, GEMIN4, DCTN2, FNBP4, NCAPH2, VIRMA, PNPT1, AHCTF1, CCNH, GPHRB, RARS1, LSM11, BCL2L1, POLR1A, COPE, GTF3C2, YWHAZ, WDR36, WDR70, KIN, GTF3A,
DYNLL1, GEMIN5, NCAPD3, MED10, H3-4, CCT7, EXOSC8, DDX41, SMARCB1, RRP15, TUBA1B, RPAP3, NSMCE4A, NUDT4, RACGAP1, HSPD1, TRA2B, HYPK, WBP11, VEZT, STRAP, FSAF1, INTS10, INTS15, RRM2,
TIMCC, LETM1, 729574, NOL12, PABPN1, IPO9, SRRM1, RBM48, POMP, TUBGCP5, PREB, USP1, GNL2, ZC3H13, ZCCHC9, PFDN2, MASTL, RPL36AL, TRIAP1, CHD1, NDC80, NUMA1, CDC23, POLA1, HEMK2,
PSMG3, SDHC, NDUFAB1, THAP1, H3C13, ANAPC5, POLR3C, BRD4, TIMM44, GMPS, HINFP, DYNC1H1, RAD51D, ZBTB17, EMC7, ARPP19, PABPC1, GPHRA, CDCA8, RPS19BP1, RBM28, PSMD7, DHX36, SLC39A7, SCFD1,
PELP1, LDHA, PTBP1, OIP5, TRAPPC5, H2AC17, THOC7, EXOSC7, POLR2H, NLE1, USP17L5, H2AB1, SNRNP40, RTEL1, TPR, CENPI, INTS8, DOHH, LSM6, BOP1, PPP1R11, ISY1, KTI12, DDX24, VPS13D,
RABGGTA, NFYC, WDR7, ARCN1, ANAPC2, IFITM3, NOB1, WDR46, TANGO6, DCTN5, EBNA1BP2, SNRNP70, AATF, ADRM1, TTF2, KRTAP5-6, MRPL34, RBM8A, LAGE3, GAK, RPP21, CACTIN, DDX55, PPP1CB, PRPF3,
SHQ1, CWC22, RTTN, POP4, DHX16, RTF2, SART1, SMARCA5, TERF1, TXN, CENPT, SNAPC5, RMI2, CCDC86, SBNO1, ENO1, RPL22, TAF13, ATP5F1D, THAP5, CENPL, NUP54, URB1, CDK4, XPO1,
PRDM10, ORC4, KRTAP21-1, RPL35, HMGA1, TMA7, NUTM2F, NIPBL, KRTAP9-6, SRP9, NUFIP1, MAGOH, EMC3, HDAC3, PSMC4, DDX27, LCE1A, NDOR1, IDH3A, FKBPL, BUD13, HNRNPC, LCE1F, ANKLE2, MCRS1,
PAXBP1, TUBB4B, TUBGCP2, KIF14, RPE, AP2M1, ACTR8, GEMIN7, CPSF1, TBL3, TMEM183A, DIDO1, GTF2A1, BUD31, PNN, TMA16, SCD, DHX38, PHAX, SRPRB, NACA, PRPF6, PAICS, DSCR4, EAPP,
LAMTOR1, DNAJC17, ZC3H8, BARD1, RDM1, VCX2, SRSF10, OPA1, YJU2B, DUXA, NOL11, PISD, MED9, ZNF207, PTPN11, EGR2, RMP24, EIF3E, MCM3, H2BC11, EIF3M, POLR1H, TGS1, NAA10, ERVW-1,
SNAPC4, METAP2, YBX1, TAF7, SRPRA, SLC39A10, RBM33, TTK, BRAP, TCOF1, SAFB, RABL2A, UNC50, DBF4, RFT1, STX18, KRTAP9-4, SOD1, MED21, RBM39, ETFRF1, WDR5, NELFB, CCDC59, POLD2,
ARHGAP11A, TOMM40, STN1, KANSL1, GPN3, GINS3, INO80B, C19orf53, MED7, ZNHIT1, EIF5AL1, MCMBP, PSMC2, MMS22L, FUBP1, CRCT1, PSMF1, TRAPPC2L, CFL1, PPP1CC, RBMX2, CDC26, NUP50, VPS35, CDK2,
CHD4, POLR3D, SPNS1, KPNA2, TDG, HYOU1, LIMS3, GRB2, VRK1, VHL, VPS52, DSCC1, MED19, KIF4A, ZNF492, EXOSC5, TUBE1, YPEL5, TRIM49D1, ABCF1, BCAR3, RNPC3, PSMB1, SLC25A5, NFYB,
CROCC, SLC25A38, UBA3, DLST, INO80, CDK7, ZZZ3, CUL1, TUBA1C, MED30, VCY, DDX46, NUP214, USP10, CCP110, VMA21, DNM1L, H2BC13, ZFX, TPX2, SUGP1, BRCA1, UBIAD1, MVD, NAE1,
ATP5F1A, CTAG1B, BCCIP, SKA2, CHMP4B, TSG101, FANCI, CCT4, SRP72, NAA25, EXOC1, POTEM, UBE3D, GET3, DDX52, DHFR, ILF2, SUGT1, IPO7, TRIP13, PELO, SRP68, POM121C, ICMT, KRTAP5-1,
CLEC18C, PIGY, PRR13, NOC3L, CIP2A, HSPA8, HSD3B1, LLPH, HSPE1, AGAP6, IK, CMTR2, ESS2, ALG13, TAF2, TDP2, TSEN34, EAF1, AK3, YME1L1, NAA35, H2AC6, CTC1, WDR55, CCT5,
ADAT2, FXN, COX17, XRCC2, LSM10, XPOT, CHORDC1, ECT2, PTMS, TCERG1, TOMM20, FAM25A, FGFR1OP2, POLR1D, HCFC1, MED14, IMPDH2, SFSWAP, ARPC3, RTRAF, PPP1R35, PMPCA, PPIE, H2AC12, SYF2,
TIMM50, VPS54, MED8, LIMS4, SEC61B, AHCY, PGD, ADH5, CCDC12, NDUFB3, COX19, DHPS, BANP, FANCM, STK40, MRTO4, LCE2C, LIN52, E4F1, RAB28, PABIR1, WBP4, F8A3, CWF19L2, THAP11,
RPAIN, E2F3, SRFBP1, ELOC, POP5, CEP135, CNOT7, ATRIP, PPP4R2, DDA1, ANAPC11, POLE, UBE2NL, SINHCAF, KRT86, PRCC, H2BC6, ALG10B, PIK3C3, FKBP1A, MATR3, BLM, OGDH, DHFR2, CLASRP,
EXTL2, SEC63, WDR74, RPS10, WDR24, GGTLC1, KRTAP5-11, CD3D, GNGT1, LCMT1, FRG2C, CERS2, TUBG2, VBP1, ACO2, HSPA5, RPP40, CRIPTO, PINX1, ZNG1C, MAP1LC3B, INTS1, BAP1, SLBP, SPAG5,
NT5C1B-RDH14, DEFB114, GOT2, CENPF, RSPH10B2, QRICH1, YTHDC1, ZNF98, MT1A, SKA3, VPS18, SVBP, RSPH9, PRP4K, SNAP23, SCGB1C1, MMGT1, VPS72, RGPD2, VCF2, RBM22, PRAMEF5, BAK1, ESF1, EXOSC10,
PTTG1, MSL1, BOD1L1, UQCRH, OSTC, RBM19, MZT1, RNASEK, NBPF4, ORC3, RBM42, FAM153B, TSEN54, FURIN, PPM1D, GEMIN2, SREK1, PDCD5, GOSR2, RPN2, RNASEH2A, HSCB, COG5, EEF1B2, CBLL1,
RIF1, TRMT6, PPM1G, ISY1-RAB43, ZNF141, RAPGEF1, METTL15, DEFB129, INTS3, VPS29, COPS3, OLA1, PPP2R5E, AKR1B15, BCAP31, COXFA4, ZNF407, NELFA, VPS50, FAM86C1P, KRTAP5-8, XAGE3, KLRC2, ZNHIT6, TIPIN,
KPNA4, PRAC1, MT1B, DET1, CDC40, ING3, ATP5MG, CCDC179, BPTF, SMG5, PPP1R12A, THUMPD1, REPS1, BTBD7, ZRANB2, NBAS, DDX1, MIS18BP1, RASA4, NCAPH, PTAR1, NKAPD1, RAB7A, BRD2, RTF1,
SPDYE1, STT3A, JMJD6, KMT5B, ATP5PB, DOLPP1, AMD1, MRPS21, BTF3, BRI3BP, ARHGAP11B, PMPCB, HSBP1, H2BC12, INS, FAM133B, AK6, TSC22D2, RPL24, CDC25B, TRIM49, ZNF830, PITRM1, YKT6, GOLGA6B,
OCM2, ZMAT5, H2AJ, PPP1CA, OTOP1, TIAL1, ICE2, COG6, GMNN, LSM12, H2BC5, HEATR3, PIK3R4, GAR1, EIF2B1, NOP53, ZNF593, IL9R, PPAT, PRPF18, GTF2F2, MYL12A, TRIM48, POLR1G, RHNO1,
APIP, USP18, CIRSR, LIG1, METTL14, ATP5MF, ZNF468, GOLT1B, H2AC20, PERP, DAXX, TIMM8A, AP1S2, SUDS3, LCN15, PFDN1, UBE4B, DNAJC9, LIMS1, ESCO2, TRIP12, NUP153, DPH1, SRP14, DSTN,
GTF2H4, POT1, LGALS9, LCE5A, KLF16, PRDX2, ADSS2, DOLK, CNOT9, PAPOLA, VPS53, IFNA1, MNAT1, RAD51B, ZNF217, CCNE2, NDUFB6, SUCLA2, DRD5, SSX4, COASY, ZC3H11A, VMA12, ELOF1, COG8,
UBR5, ELAVL1, H2AC15, ACSL4, KDM8, KRTAP4-7, UBE2V1, ALKBH8, HNRNPM, H2AZ1, NFS1, ILK, TOR1AIP2, ZNF236, CMC1, TRIB1, PMVK, ADSL, AZI2, PRR5-ARHGAP8, LSM14A, CEP57, RBM18, BACC1, IMMT,
DDX6, CELSR2, YAP1, RAB10, VTI1B, PGAM1, KRTAP4-11, VDAC3, H2BC8, EXOC8, MICB, KRT81, LMO7DN, HMGB3, SOFU1, CALCB, LGALS9C, CIT, UCHL5, ATP1A1, PCNP, NXT1, RPS25, BCL2L12

Screen: Cell-essential genes in Lu-99A
Genes with a Scaled Bayesian Factor (BF) greater than 0 were identified as fitness genes (hits) for this cell line in this CRISPR screen. The modified BAGEL analysis computed gene-level BFs by the sgRNAs by averaging them instead of summing them. A 5% FDR threshold was used.
Cells: Lu-99A (Large Cell Lung Cancer Cell Line)
Setup: Timecourse, 14 Days
Phenotype: cell proliferation
